Set: VS-4718
Species: Homo sapiens
Database: Enrichr library LINCS L1000 Chem Pert Consensus Sigs
Set type: genes differentially expressed after treatment with a drug or compound
Resource: https://maayanlab.cloud/sigcom-lincs/#/Download

Up-regulated or higher (234):
ABCG1, ABI1, ABL1, ABLIM1, ACTA2, ACTG2, ADAM10, ADD3, ADIRF, AHNAK, AHNAK2, AKR1B10, ALDH3B2, AMIGO2, ANO1, ANXA4, AOC1, AP2B1, AP3S1, APOD, AQP1, ARHGEF3, ARID4B, ASXL2, ATP2B4,
ATP9A, AZGP1, BAZ2B, BCL3, BECN1, BTBD3, BTG2, CA12, CCDC92, CCL20, CCL5, CD59, CD81, CD9, CDS2, CEP68, CFB, CHD4, CLSTN1, CLU, CNN1, CNOT4, COCH, CPT1A, CRIP1,
CSRP1, CTSA, CYB5R3, DDAH2, DDX60, DECR1, DEFB1, DEPP1, DES, DIPK1A, DSTN, DYNC1I2, DYNC1LI2, EFCAB14, EFNB2, ENAH, EPCAM, ERBB3, FILIP1L, FKBP1A, FKBP1B, FLNA, FNBP1, FOXO4, GABARAPL2,
GCC2, GPX2, GRN, HBP1, HSPB1, HTATIP2, IARS2, ID2, ID3, IDS, IFI27, IFI6, IFITM1, ILK, ISG15, ITGA7, ITGAV, ITM2C, JAK1, KCNMB1, KDM5B, KRAS, KRCC1, KRT23, KRT8,
LBH, LEPROT, LGMN, LIMS1, LIMS2, LMO3, LMOD1, LRP10, LRRC41, LTBP1, LTBP4, LXN, MACF1, MAP1LC3B, MAP3K8, MARCKS, MARCKSL1, MATN2, MINDY1, MMP7, MOAP1, MRTFB, MSRB2, MT1E, MT1HL1,
MT1X, MT2A, MVP, MX2, MYH11, MYO6, NBR1, NCOA2, NDUFV2, NEFH, NFKBIA, NMI, NPTN, NRDC, OAS1, OPN3, OPTN, OSBPL9, OXTR, PCCA, PDZK1IP1, PEG10, PIK3C3, PIK3IP1, PIK3R3,
PINK1, PNMA1, PNRC1, POLD4, PON2, PPBP, PPP1R12A, PRCP, PRKCB, PSME1, PTGS1, PTPRK, RAB11A, RAB11FIP1, RAB9A, RABGAP1, RALBP1, RAMP1, RARRES1, RASL12, RASSF2, RERE, RGS10, RHOB, RHOC,
S100A7, SAT1, SELENOP, SELENOW, SERPINA3, SH3BGRL, SIX1, SKP1, SLC12A2, SLC25A4, SLC2A6, SLC35E2B, SLC6A14, SLPI, SMAD2, SMAP1, SMPDL3A, SOX9, SP100, SP110, SPATA20, ST6GAL1, STAT6, STK39, STX7,
SYNM, TAP1, TDRD7, TFPI, TIPARP, TMEM50A, TMEM59, TOB1, TP53I3, TPM1, TPM2, TPP1, TRAF5, TRIM36, TSC22D1, TSPAN1, TUBA1A, TUBB2A, TXNIP, UBE2H, UBL5, VAMP3, VAT1, VCL, VPS13B,
VWF, WBP1L, WDR45, WDTC1, WFDC2, XK, YPEL5, ZHX2, ZMPSTE24

Down-regulated or lower (241):
ABHD3, ACP5, ACTL6A, ADGRF5, ADGRG6, ADORA2B, ANP32E, AQP3, ASNS, ATAD2, ATF4, ATP13A3, ATP6V0B, AURKB, BANF1, BGN, BRIX1, BTG3, CA2, CACYBP, CADPS2, CALR, CALU, CBS, CCL2,
CCNE2, CCNF, CCP110, CCR1, CCR2, CD14, CDC25A, CDC45, CDC6, CDCA4, CDK1, CDK4, CENPM, CENPX, CEP55, CHAC1, CHEK2, CHGB, CLEC11A, COBLL1, COL10A1, COL11A1, CSGALNACT2, CTH, CTNNAL1,
CTSH, CXCL2, CXCL9, DACH1, DDIT3, DDIT4, DDX39A, DHCR7, DKK1, DONSON, DPYD, DSCC1, DTL, DUSP4, DUSP6, EIF4EBP1, EIF5, ELANE, ENO1, ENO2, EXO1, EXOSC8, FBXO5, FCN1, FDX1,
FEN1, FKBP14, FOLR1, FOSL1, FST, FXYD5, G0S2, G3BP1, GALE, GCH1, GCHFR, GCLM, GGCT, GINS1, GINS2, GINS3, GLRX2, GRB14, GRPEL1, GTSE1, HELLS, HERPUD1, HGF, HHEX, HK2,
HMGB2, HMOX1, HNRNPAB, HOXB2, HSPD1, IL13RA2, IL33R, ILF2, INHBA, INSIG1, ITGA4, KCNS3, KCTD12, KDELR3, KIF15, KIF18B, KIF20A, KIF23, LIG1, LMNB1, LMO4, LRRC15, LSM6, LUM, LY6E,
LYZ, MAN1C1, MAPK9, MCM10, MCM5, MCM6, METTL1, MIS12, MMP1, MMP12, MMP3, MNDA, MOCOS, MORC4, MPO, MTHFD2, MYBL2, NAV3, NOP16, NPM3, NRP1, NSD2, NUPR1, OIP5, P3H2,
PAK1, PCK2, PCSK1, PDE1A, PEG3, PHGDH, PHLDA1, PHLDA2, PIMREG, PLAU, PLIN2, PLOD2, PLXNA2, POLD3, POLE2, PPARG, PPIF, PRIM1, PSAT1, PSMC3IP, PSPH, PTPRD, PTPRE, PYCR1, RAB20,
RAD51, RAD51AP1, RANBP1, RFC4, RHOBTB3, RNASEH2A, RNF130, RNF138, RRAGD, RRM2, RRP12, RUVBL1, S100A2, SCD, SCG5, SDF2L1, SEC24D, SERPINA1, SERPINH1, SFRP4, SHCBP1, SHMT2, SKP2, SLC20A1, SLC27A3,
SLC2A3, SLC37A4, SLC39A4, SLC3A2, SLC43A3, SLC7A1, SLC7A11, SLIT2, SMC4, SMCO4, SNAI2, SOAT1, SPART, SPC25, SPRY2, SQSTM1, SRPRA, SRPRB, SRSF6, SRSF7, SSR1, STC2, TDO2, TEAD4, TFDP1,
TFRC, TIPIN, TK1, TMEM109, TMEM38B, TMEM97, TRIB3, TRIP13, TUBGCP3, UGT2B28, UPP1, USP1, WDR74, XPOT, ZBTB18, ZFPM2
